# CPC003 PC3 6H-hoechst  33342 (cell permeable) (bisbenzimide)-10.0

Organism: Homo sapiens
Source: Enrichr library LINCS L1000 Chem Pert
Set type: genes differentially expressed after treatment with a drug or compound
Resource: https://clue.io/

Up-regulated or higher (53):
ABCE1 ACAT2 ANGEL2 ANKRD26 AP2S1 APMAP APOA1 APOE ARID1A BICD1 CCND3 CCR9 CD40 DUSP7 EPS8 GADD45A GNG5 GTF2E2 HNRNPL HSPA13 HYMAI IGHM ITGB3 JMJD7 KCNK7
LAMA3 LAP3 LIMCH1 LRTM1 MBNL2 MTERF3 MYO1F NPBWR2 NR2F6 NRG1 OR7C1 PMP22 PMPCA PNLIPRP2 QPCT RARB RELB SLC7A6 SNX13 ST3GAL6 TM9SF3 TMEM97 TNFAIP8 UBE2C UBQLN2
WNT7A WSB2 ZWINT

Down-regulated or lower (46):
ACSBG1, ADD3, ADRB3, AP3S2, ARHGAP25, ASS1, ATP6V1C1, ATRAID, BABAM2, BHLHE40, BMP7, CACNB1, CEP131, CROCCP3, CXCR1, DAXX, DBP, DDR2, DYRK1B, EDNRB, ELAVL1, ERAP1, ESRRA, FDFT1, FOXF1,
FRY, GABRR2, GAPDH, GPD2, GRN, ILK, KAT6A, LAGE3, NPRL2, NUP93, QTMAN, RAC2, RUVBL1, TCERG1, TNFRSF4, TXNL4B, ZRSR2, ZSCAN12, ZSCAN16, ZYX, ZZEF1
